3-MPPI
Homo sapiens, Enrichr library LINCS L1000 Chem Pert Consensus Sigs

Set type: genes differentially expressed after treatment with a drug or compound
Resource: https://maayanlab.cloud/sigcom-lincs/#/Download

Up-regulated or higher (243):
ABCG2, ACOT7, ACTB, ADA2, ADAT1, ADH5, ADM, ADSL, AGPAT5, AGRN, ANP32E, AOC1, APH1A, ARMCX1, ARNT2, ATP10B, ATP5PD, ATP8B1, ATP9A, AURKB, BANK1, BEX3, BIRC2, BMP7, CA11,
CA2, CADM1, CASP1, CASP10, CASP2, CBR3, CCNA2, CCNE2, CD200, CD40, CD86, CEACAM6, CENPN, CFD, CGRRF1, CKS1B, CLEC4A, COG7, COL5A2, COL6A1, COX7A1, COXFA4L2, CRYAB, CSGALNACT1, CST1,
CTSK, CTSZ, CXCL10, CXCL11, CXCL12, CXCL5, CXCL9, CYP26A1, CYTIP, CYTL1, DDX3Y, DEFA5, DEFA6, DIAPH2, DNMT3B, DUSP22, EDNRB, EEF1A2, EGLN3, EGR3, EIF1AY, EIF5, EIF5A, EMX2, ENO1,
ERAP2, ETFB, FAM13B, FBN2, FBXO11, FGFR1, FGL2, FLNA, FLT1, FOXF1, FRY, G3BP1, GALC, GALNT6, GDE1, GINS2, GINS4, GJA1, GPX2, GPX3, GRB7, GREM1, GSTZ1, GZMK, HINT1,
HLA-C, HLA-F, HLA-G, HSPA8, ID3, ID4, IDO1, IFITM1, IFRD2, IL32, IL7R, INAVA, ITGA4, JCAD, JCHAIN, JPT1, KCNJ2, KCNK12, KDM5D, KIF5C, KLF10, L1TD1, LCK, LGALS3BP, LITAF,
LMNB1, LOXL2, LPAR6, LSM2, LSM5, LSP1, LTB, LXN, LY6D, LYPD3, MAL, MAP4K4, MAT2B, MCAM, MCTS1, MDFIC, MMD, MME, MMP1, MMP10, MMP12, MMP3, MRPL20, MTHFD1, MYBL2,
NANOG, NBN, NEDD9, NES, NID1, NLRP2, NOTCH3, NPR3, NREP, NRIP3, P3H2, PCTP, PDZK1IP1, PEA15, PFKFB3, PFKP, PIP5K1B, PKIA, PLAU, PLEKHM1, PLN, PLS3, PPID, PPP1R3C, PPP3CB,
PRKACB, PRKD1, PRPF4, PSMD5, PTGER4, PYCARD, QKI, RAPGEF2, RCAN2, RCBTB2, REEP5, REG3A, RFC2, RGCC, RNF125, RNF167, RPS4Y1, RRM2, RTN2, SELL, SEMA4A, SERHL2, SERPINB9, SET, SLAMF7,
SLC10A3, SLC12A2, SLC15A2, SLC16A1, SLC25A46, SLC39A8, SLC47A1, SLC6A8, SPOCK2, SRC, SRM, ST3GAL5, STAP2, STAT4, STATH, STUB1, SUMO3, TAGLN, TAGLN2, TARP, TBX2, TBX3, TCEAL2, TCN1, TEK,
TFDP1, TGFB1, TGFBI, TIAM1, TMX1, TPK1, TPM4, TUBD1, TXNDC15, TXNIP, UBE2J1, UQCRC2, USP9Y, VBP1, XPO7, ZBTB20, ZNF124, ZNF652

Down-regulated or lower (243):
ABAT, ABCC5, ABCG1, ABHD6, ACSL3, ADGRA3, ADIPOR2, AEBP1, AFP, AGR2, AGT, AIP, AKR1C2, ALB, AMDHD2, ANKRD10, ANPEP, APOD, AREG, ARFIP2, ARHGAP29, ARPC1B, ASAP2, ASCL1, ATP11B,
ATRN, BAD, BAMBI, BEX1, BIK, BRD2, BRD4, C3, CAPRIN2, CCNL1, CCNL2, CD163, CD302, CDK5RAP3, CFB, CHI3L1, CHKA, CHL1, CKB, CLASRP, CLCN7, CLIC3, CMTM6, COBL, CORO1B,
CP, CPD, CPSF1, CSPP1, CSRP1, CXCL2, CYB561, CYP1B1, DCLK1, DKK1, DNAJC12, DNAJC6, DRC9, DSP, EFHC1, EFHD1, ELF5, EMP1, EPS8L2, EREG, F3, FADS1, FADS2, FOXC1, FUCA1,
GABRP, GATM, GEM, GLUL, GNAI1, GNAS, GOLGA4, GOLGA8A, GPC3, GPRC5A, GRIA2, GSDME, GSTA1, HACD1, HEBP1, HERPUD1, HMGCS1, HMOX1, HOOK2, HOXC10, HOXC6, HP, IGF2BP3, IGF2R, IGFBP5,
INPPL1, INSR, ITPRID2, JAG1, KIF5B, KMT5B, KRT15, KRT17, KRT23, LAMA2, LAMB2, LARP4, LARP6, LIMCH1, LTF, LUC7L, LYN, MAFB, MAGEA12, MAGEA3, MAGEA6, MAOB, MATN2, ME1, MEIS1,
MEIS2, MGP, MNAT1, MOK, MT1E, MT1X, MT2A, MXRA5, MYO6, NAMPT, NAXD, NCOA6, NDUFAF3, NEFM, NFIB, NINL, NMNAT2, NNMT, NPC1, NPC2, NPIPA1, NR2F2, ODC1, OFD1, OPHN1,
PAN2, PDGFRL, PEG10, PEG3, PILRB, PLAAT3, PLPP2, PLTP, PLXNB1, PNMA2, PNN, POSTN, PPL, PRAME, PRELID3B, PTGS2, PUDP, QPCT, RALGDS, RBM6, RGL2, RGS10, RMND5A, RRAGA, RRBP1,
S100A2, S100P, SCD5, SCG2, SCPEP1, SELENOP, SERPINA3, SERPINA5, SERPINB3, SERPINB5, SERPINE2, SERTAD2, SETD5, SF3B2, SGCE, SH3GLB2, SHTN1, SINHCAF, SLC19A2, SLC26A2, SLC26A3, SLC35G2, SLC38A1, SLC5A6, SLC7A11,
SLPI, SMARCA1, SNAP25, SNCA, SORBS2, SOX11, SPAG1, SPINK1, SQLE, SS18L1, ST6GAL1, STK38L, STK39, STXBP2, SYBU, TBC1D9, TCTA, TGFA, TGFBR2, TGM2, TIMM17B, TIMP1, TMEM231, TP53BP2, TPPP3,
TPSAB1, TPSB2, TPST1, TRAPPC3, TRIB3, TRMT112, TRPM4, UCP2, UGCG, UGT2B28, VGLL4, WASL, WDR13, WDR19, XK, ZNF195, ZNF281, ZSWIM8
